Organism: Homo sapiens
Source: Harmonizome dataset LINCS L1000 CMAP Signatures of Differentially Expressed Genes for Small Molecules
Set type: small molecule perturbation
Association: gene-small molecule associations by differential expression of gene following small molecule perturbation
Measurement: gene expression by L1000 assay

Increased expression (72):
- 1060P11.3
- ABAT (4-aminobutyrate aminotransferase)
- AKR1C1 (aldo-keto reductase family 1 member C1)
- AKR1C2 (aldo-keto reductase family 1 member C2)
- ANXA3 (annexin A3)
- APOD (apolipoprotein D)
- AQP1 (aquaporin 1 (Colton blood group))
- ARMCX2 (armadillo repeat containing X-linked 2)
- CCN2 (cellular communication network factor 2)
- CCNG2 (cyclin G2)
- CDKN1B (cyclin dependent kinase inhibitor 1B)
- CFH (complement factor H)
- CHIC2 (cysteine rich hydrophobic domain 2)
- CIRBP (cold inducible RNA binding protein)
- CPE (carboxypeptidase E)
- CREB1 (cAMP responsive element binding protein 1)
- CRYAB (crystallin alpha B)
- CRYBG1 (crystallin beta-gamma domain containing 1)
- CSRP2 (cysteine and glycine rich protein 2)
- DDX3Y (DEAD-box helicase 3 Y-linked)
- DSP (desmoplakin)
- EFEMP1 (EGF-like fibulin extracellular matrix protein 1)
- EGFR (epidermal growth factor receptor)
- EPHA3 (EPH receptor A3)
- FBN1 (fibrillin 1)
- FHL1 (four and a half LIM domains 1)
- FN1 (fibronectin 1)
- GARRE1 (granule associated Rac and RHOG effector 1)
- GLUL (glutamate-ammonia ligase)
- GULP1 (GULP PTB domain containing engulfment adaptor 1)
- H4C3 (H4 clustered histone 3)
- IGFBP5 (insulin like growth factor binding protein 5)
- IGFBP7 (insulin like growth factor binding protein 7)
- IKBKB (inhibitor of nuclear factor kappa B kinase subunit beta)
- KIF14 (kinesin family member 14)
- KLHDC2 (kelch domain containing 2)
- MAPK13 (mitogen-activated protein kinase 13)
- MME (membrane metalloendopeptidase)
- MT1E (metallothionein 1E)
- MT1F (metallothionein 1F)
- MT1X (metallothionein 1X)
- NAV2 (neuron navigator 2)
- NEAT1 (nuclear paraspeckle assembly transcript 1)
- NFIB (nuclear factor I B)
- NIBAN1 (niban apoptosis regulator 1)
- NOTCH2NLA (notch 2 N-terminal like A)
- OAT (ornithine aminotransferase)
- PLA2G2A (phospholipase A2 group IIA)
- PRKAR2B (protein kinase cAMP-dependent type II regulatory subunit beta)
- PTPRZ1 (protein tyrosine phosphatase receptor type Z1)
- RGS2 (regulator of G protein signaling 2)
- RPS4Y1 (ribosomal protein S4 Y-linked 1)
- SERPINE2 (serpin family E member 2)
- SFRP1 (secreted frizzled related protein 1)
- SGK1 (serum/glucocorticoid regulated kinase 1)
- SLC25A36 (solute carrier family 25 member 36)
- SOD2 (superoxide dismutase 2)
- SORBS1 (sorbin and SH3 domain containing 1)
- SPOCK1 (SPARC (osteonectin), cwcv and kazal like domains proteoglycan 1)
- SQSTM1 (sequestosome 1)
- SRPX (sushi repeat containing protein X-linked)
- SYNE2 (spectrin repeat containing nuclear envelope protein 2)
- TCF4 (transcription factor 4)
- TFPI (tissue factor pathway inhibitor)
- TFPI2 (tissue factor pathway inhibitor 2)
- TGFBR2 (transforming growth factor beta receptor 2)
- TMT1A (thiol methyltransferase 1A)
- TSC22D3 (TSC22 domain family member 3)
- TUBA1A (tubulin alpha 1a)
- TXNIP (thioredoxin interacting protein)
- VCAN (versican)
- YPEL5 (yippee like 5)

Decreased expression (36):
CCND1, NUP62, HBB, ELANE, CDC25A, S100A8, MYLK, ADM, RRS1, HMGCS1, SQLE, CPB1, HPGD, CD8A, FASTKD5, TM4SF1, KLK10, SUPV3L1, WT1, JMJD6, HSPA1A, CEACAM1, SPRR3, SERPINB9, NPDC1,
GBP1, CEACAM5, PELO, GPX2, AGR2, TFRC, SNRPB, GATA6, SLPI, MEIS1, NR2F1

Gene set: BRD-A45498368_WYE-125132_MCF10A_3_h_1.11_um
